CPC019 VCAP 24H-BRD-K91677732-10.0
Homo sapiens, Enrichr library LINCS L1000 Chem Pert

Set type: genes differentially expressed after treatment with a drug or compound
Resource: https://clue.io/

Up-regulated or higher (28):
- FOSL1 (FOS like 1, AP-1 transcription factor subunit)
- CALY (calcyon neuron specific vesicular protein)
- CDKN2D (cyclin dependent kinase inhibitor 2D)
- LHCGR (luteinizing hormone/choriogonadotropin receptor)
- AFF1 (ALF transcription elongation factor 1)
- CEP68 (centrosomal protein 68)
- AKT1 (AKT serine/threonine kinase 1)
- MEST (mesoderm specific transcript)
- CCDC144A (coiled-coil domain containing 144A)
- IL17RC (interleukin 17 receptor C)
- ETAA1 (ETAA1 activator of ATR kinase)
- ANGEL2 (angel homolog 2)
- PLS1 (plastin 1)
- GCAT (glycine C-acetyltransferase)
- MSX1 (msh homeobox 1)
- BMP1 (bone morphogenetic protein 1)
- CREBBP (CREB binding lysine acetyltransferase)
- CEP97 (centrosomal protein 97)
- DUT (deoxyuridine triphosphatase)
- CYP2R1 (cytochrome P450 family 2 subfamily R member 1)
- DNPEP (aspartyl aminopeptidase)
- CRB1 (crumbs cell polarity complex component 1)
- CALHM2 (calcium homeostasis modulator family member 2)
- CBLL1 (Cbl proto-oncogene like 1)
- CASP10 (caspase 10)
- ASPN (asporin)
- APEH (acylaminoacyl-peptide hydrolase)
- DUOX2 (dual oxidase 2)

Down-regulated or lower (6):
AOX1 BHMT2 EED LHX1 NALF2 PSMG1
